# Everolimus_A-172

Organism: Homo sapiens
Source: Harmonizome dataset Tahoe Therapeutics Tahoe 100M Perturbation Atlas
Set type: drug perturbation
Association: gene-drug perturbation associations by differential expression of gene following drug perturbation
Measurement: gene expression by RNA-seq

Everolimus perturbation in A-172 cell line (Tahoe Therapeutics)

Increased expression (100):
DCBLD2, HSP90AB1, TRIO, HSP90AA1, SPTBN1, LDHA, PLOD2, KCNMA1, STAT1, ENO1, MAP1B, HDAC9, RHOBTB3, EFNA5, CDH13, CD44, FLNA, VIM, ITGA2, PRELID2, SAMD9, SP100, CALM1, ABL2, PKM,
PDIA3, ALCAM, RUNX1, ITGA3, DST, PTPN14, HIVEP2, PALM2AKAP2, ANXA2, MT2A, EGFR, KLF6, NAV2, PBX3, BACE2, TPM3, CACNA2D3, GBE1, LRRFIP1, EIF4G2, SON, CDK6, CAPN2, RPS3, MKI67,
SRRM2, ANKRD11, YWHAZ, NFE2L1, CENPF, ARL6IP1, BNIP3L, PPP1R12A, ANKIB1, ASAP2, IFI6, CALR, HYOU1, MB21D2, CSTB, ERBIN, PRPF40A, BHLHE40, DOCK5, L1CAM, SET, MBNL1, SQSTM1, HSP90B1, PRRC2C,
SEPTIN7, FAM107B, HERC4, BZW1, CEP350, AGAP1, PRKCE, TPM4, IGFBP7, DCLK2, ZMIZ1, BSG, RPS12, LOX, HS3ST3A1, SEPTIN2, SEPTIN9, SMC4, EIF2AK2, DSPP, PITPNC1, NAP1L1, HIVEP3, UBAP1, CDC42EP3

Decreased expression (100):
IGFBP3 GAPDH SERPINE1 UBC FBN1 NDRG1 ABI3BP IFIT2 TMSB10 LOXL2 DIRAS3 COL1A2 SERPINE2 ADAMTS6 MARCKS HLA-B SPARC SOD2 COL8A1 SEMA5A ACTG1 SCD MT1X RPL35A PLAT
AHNAK CD99 S100A10 ABCA1 ZFP36L1 EIF1 ZC3HAV1 TM4SF1 INSIG1 TNS3 JAZF1 SORBS2 CCND1 HSPA5 SPAG9 OPTN TUBB COL5A2 KDM3A TPT1 MRPS6 TPM1 TAPBP SLC38A1 LY6E
P4HA2 HSPA9 FN1 ACBD3 DPYSL3 IFIT3 WTAP PPIB NT5C2 LMAN1 ADM RNF168 MAP3K2 COL6A1 AUTS2 SEC31A CD63 COL1A1 CDK12 PABPC1 PTMA IER3 FGF13 COL3A1 EIF4A2
TMEM158 TENT5A RHOQ IL7R EPAS1 POLR2A IFIH1 MSI2 GGNBP2 COPB1 CD55 DDX60 SUCNR1 PEA15 SLC5A3 TMSB4X RPS6KC1 RPL34 MYL12B FLT1 NAMPT TFG RPS11 CCL5 PRRX1
